# H2AC12

Organism: Homo sapiens
Source: Harmonizome dataset LINCS L1000 CMAP CRISPR Knockout Consensus Signatures
Set type: gene perturbation
Association: gene-gene associations by differential expression of gene A following perturbation of gene B
Measurement: gene expression by L1000 assay

H2A clustered histone 12 (NCBI Entrez Gene Database, 85235)

Increased expression (250):
IFI27, ASS1, THBS2, LGALS3BP, ISG15, EIF5A, AZGP1, FIS1, TCTA, IFI6, SFRP4, XIC, NPIPB3, CDKN1A, LCN2, MX1, IFI44L, CX3CR1, SERPINB2, PTGER4, COG7, ABAT, AKAP12, TFPI2, CYTH1,
AMOTL2, ECM1, IFIT1, TRIM22, PTN, AHNAK2, IER5, KLF2, FN1, FBLN5, SLPI, BEX1, H2BC5, XPO7, MYH10, UCHL1, KLF6, PHLDA1, CXCL12, PDZK1IP1, IRF9, FABP4, SAMD9, SCG5, RCBTB2,
RSAD2, ITGA4, MXRA5, MATN2, OLFML2A, ANXA1, HMGCS1, AEBP1, UBE2L6, RNF167, STK38, S100A11, ZKSCAN1, ITGAM, CFB, RAB11FIP1, IGFBP6, INHBA, CRABP2, KRT14, PIK3CD, RASSF2, TADA2A, PIEZO2, KLK10,
OAS2, PKD1P1, ADH1B, MYO1B, GOLGA8H, CDH1, KIF1A, EPHX1, MT1E, ARPC1B, JAG1, STC2, PHLDA2, CST6, BLNK, RARRES2, IFITM3, NVL, EGFL6, ARHGAP29, SP110, LSP1, OAS3, MBL2, OPN3,
H2AC6, OAS1, NELL2, FXYD5, RET, ATP8B1, HSPA6, NOX4, GPRC5A, BPHL, PNMA8A, RIGI, CLTB, IFIT3, HMOX1, ANXA6, ABCA8, MSN, ZBED2, PLK2, S100A7, HOMER3, IFITM1, RRBP1, GADD45A,
SCGB2A1, HLA-DQA1, IPO13, METRN, SIRPA, TEX10, KLK5, LAMP3, CTSD, FNBP1, DIO1, EPB41L3, SYNPO, BST2, BMP4, GULP1, STS, PNMA2, PSMB9, MAP9, DCLK1, ASNS, GUSBP3, PYCARD, FGF1,
AKAP9, CHAC1, RNF125, FEZ1, IL32, PTK2B, SH3BGRL3, WARS1, CALCA, MINK1, ZFAND5, MICAL1, AREG, PTGIS, SLC67A1, ATP2B4, THBS4, SLC2A10, FLRT3, PELI1, ALOX15B, ZMAT3, ARMCX1, TIMP2, EGR2,
GLDC, SLC2A6, TNFAIP3, PTHLH, MT1X, SYNE3, SDCBP, S100A10, LTBP2, TMEM255A, TAX1BP3, TRIM16, TUBB2B, MGLL, CRABP1, NPIPA1, LYN, IFI16, LBH, HTRA1, NID2, IRF7, DCN, PXDN, UBE2H,
DEFB1, STK10, CRYAB, VCL, UPP1, CSTA, CLEC3B, AHCYL2, HERC6, NMRK1, ARG1, ANXA11, CD37, MSMB, LCAT, TRIP6, JCAD, NEFH, FAXDC2, EHD3, TUFT1, ADAR, NDEL1, ESR1, TCAF1,
BHMT2, PBX3, GPX3, ZNF160, WDR26, FBXO11, GAB2, ISLR, LAMP1, MCL1, RNF44, SEMA5A, NACAD, GPR137B, ARPC1A, TACSTD2, OGN, FMO2, CCN5, ID4, CTSS, PLSCR3, DNTT, RETREG1, LDOC1

Decreased expression (249):
HS2ST1 MAGEA3 CHPT1 AKR1C3 CHN1 PSMD10 DEFA5 RPS5 GRB7 ACSL5 SUB1 FGFR3 COPS7A DLK1 SRC ADAMDEC1 VBP1 PLK1 AIMP1 RANBP1 LYZ KCNN4 REG3A SOX9 AKAP7
MMP12 TNC VCAM1 ECI2 REG1A NUSAP1 PRKD3 ZDHHC6 MAD2L1 TIMM17B SAP30 CSRP3 DEFA6 CCNA2 FOXF1 KIF20A PDHX MAP3K5 OIP5 LAGE3 CHKB POLE2 RPA3 IMPA2 MAGEA12
NUP37 GNA11 CHRM3 ZBTB18 ITGB3BP PPA2 TXNDC9 UBE2C ACTL6A SELENOF TMEM38B CHN2 COMMD8 CLCA1 AGPAT5 SDC2 COPS4 TIMM22 DAXX PPP3CA SLC35A3 TMEM126B NHS TMX1 RAMP1
OLFM4 MRTFB TBX3 DIO2 DRC9 REG1B MAPKAPK5 CDC45 PDLIM4 CDCA4 LBR RPS4Y1 NEK2 DES APIP IDH2 GPC3 COMMD10 DCXR NIPSNAP2 SCRG1 MED28 RBX1 CDKN2C MAP7
IGFBP1 SH3BGRL SPINK4 SI PRR15L CETN2 FUBP1 AP1AR UAP1 CTNNAL1 TLK2 RCN2 EXOSC4 PGAP3 TSPAN4 SLC37A4 PNMT ABCC4 GARS1 TCEAL9 SEPHS1 MAT2A ZNF395 SLCO4A1 TPI1
CSGALNACT1 CDCA3 CDKN3 BIRC5 DHRS11 MEP1A RSAD1 PAPSS1 THAP12 NME4 NNMT NDUFB5 DMBT1 VIL1 DLGAP5 PPP2R3C SUV39H1 MRPL12 THYN1 TSC22D1 SKIC8 GUCY2C CCDC59 NXT2 MRPL58
SEH1L CYC1 SLC38A1 FBXO3 HIC2 MYBPC1 NIF3L1 NDUFB6 IGFBP5 PRELID3B NCOA1 GALNT1 LOX PAK2 ELP4 DEK PSMD3 PDSS1 ANKRD49 SIRT3 TMEM158 YEATS4 HNMT FAF1 HAT1
TOB1 CNR1 UNC45A AURKA ARHGAP5 HEPH PLCB1 SLC5A6 PRPS2 GJA1 COQ2 ATF1 UTP18 GPM6A PRMT3 CCNB2 DLEU1 MGAM PHB1 RXYLT1 CXCL9 CNN1 SERPINF1 MRPL13 SMYD2
PDLIM3 RNGTT TMEM106B CBX3 PRKRA RHOA FASTKD3 IPO5 AMDHD2 CDC42EP4 SPC25 CHEK2 GLUD1 TDP1 HMGB2 NXT1 UBE2S CDK2AP1 TMEM106C APOB NRTN NDUFA6 SRSF3 METAP1 THAP7
WDR12 RPL10A FABP1 RAB20 GLRX3 MAN2A1 AMD1 SNRPB POLR2D TCEAL1 TDG ADH5 SSX2IP THOC6 GPN3 TACC3 ADI1 CENPX RAB13 TBL1XR1 RSL24D1 RCHY1 EFHC2 SPA17

Link: https://ncbi.nlm.nih.gov/gene/85235
